# gata4 16914500 e9dot5 atrioventricular canal lof mouse gpl1261 gds3663

Organism: Mus musculus
Source: Enrichr library TF-LOF Expression from GEO
Set type: genes differentially expressed after knockdown, knockout, mutation or overexpression of the named gene
Resource: http://www.ncbi.nlm.nih.gov/geo/

Up-regulated or higher (354):
1110002L01Rik, 1444251_X_AT, 1500009L16Rik, 4930413G21Rik, 5031426D15Rik, 5930427L02Rik, 9530006C21Rik, A530017D24Rik, A930004D18Rik, Abcb8, Ablim1, Acaa2, Acot13, Acta1, Actn2, Acyp1, Aif1l, Aimp2, AK005583, Ak7, Akap5, Akr1b1, Anapc15, Ankhd1, Ankrd1,
Ano1, Anxa3, Ap4e1, Aph1a, Apobec2, Arcn1, Arhgap31, Arhgap39, Atcayos, Atox1, Atp2a2, Atp5f1d, Atp5f1e, Atp5if1, Atp5pd, Atp6v0c, Atpaf1, Aup1, AW122758, AW554761, B4galt6, BB469696, BB477101, BG067678, BG070990,
BG072832, Bloc1s6, Bmp7, Bola3, Cacna2d2, Camta1, Casq2, Ccdc107, Ccnl1, Cd2bp2, Cd44, Cdh2, Cdr2l, Cdv3, Celsr1, Cenpp, Cfl2, Chchd10, Ciao2b, Cinp, Cip2a, Cisd1, Cluh, Cnn2, Col4a1,
Col4a2, Comtd1, Coq6, Coq8a, Coro7, Cox4i1, Cox5b, Cox6a2, Cox6b1, Cox6c, Cox7c, Cpe, Crip1, Crip2, Crtap, Cry1, Csnk1d, Csrp3, Cuta, Cxxc5, Cyc1, D13Ertd787e, D9Ertd26e, Dcaf12l1, Dclre1b,
Ddah1, Dennd1b, Depp1, Dhx30, Diablo, Dkk3, Dmac1, Dram2, Dusp18, Dynlt1a, E430024I08Rik, Ednra, Egfl7, Ehbp1, Ehbp1l1, Ehd1, Eif2s2, Eif5, Enkur, Eno3, Entpd4, Epas1, Etf1, Etohd2, Etv5,
Exoc7, Exosc1, Fastkd1, Fbln1, Fcsk, Fdft1, Fgf18, Fh1, Filip1, Flrt2, Fos, Frmd4b, Fxyd1, Gadd45b, Gata2, Get1, Gfod1, GM9817, Got2, Gpd2, Grhpr, Grk3, Hcfc1r1, Hint1, Hint2,
Hopx, Dap, Idh3b, Idh3g, Ier3, Insl6, Ipo11, Isca2, Itga1, Itgb1bp2, Ivns1abp, Kcne2, Kifbp, Krt8, Lars2, LOC100505293, Lpp, Lrp8, Lta4h, Luc7l, Ly6e, Macroh2a2, Manbal, Map3k4, Mapre2,
Marveld1, Mast4, Mcm7, Med13l, Mettl1, Mettl28, Mfhas1, Mitf, Mmaa, Mmp15, Mmrn2, Mpdz, Mphosph10, Mpnd, Mrpl42, Mrpl47, Mrpl48, Mrps17, Mrps24, Mrps35, Mrps6, Msh2, Msrb3, Mtcp1, Mtres1,
Mvk, Mybpc3, Myh6, Myl9, Mylk3, Myom1, Napg, Ncbp2as2, Nceh1, Ncor1, Ndufa12, Ndufa2, Ndufa9, Ndufaf4, Ndufb10, Ndufb4c, Ndufb5, Ndufb6, Ndufc1, Ndufs4, Ndufs6, Ndufv2, Nlk, Nol11, Nop10,
Nr2f6, Nsd1, Nucleolin, Nudt17, Palld, Pawr, Pcmt1, Pdcd5, Pde8a, Pdgfc, Pdlim5, Pdxp, Pdzd11, Pfdn5, Pfkp, Pgam2, Pgd, Pgrmc2, Phb1, Phf7, Pigo, Pkig, Pkp2, Plagl1, Plekha2,
Plppr5, Pnisr, Pofut2, Pold1, Polr2d, Pot1b, Ppp1r3c, Ppp2r3a, Prdx4, Prickle1, Prkag2, Prkd3, Prkg1, Psmb3, Psmd6, Ptgr2, Pth1r, Ptrh2, Qki, Rad23a, Raph1, Rasl11b, Rbis, Rbpms, Rfc2,
Rhobtb1, Snurf, Rpl26, Rps15a, Rsrp1, Ryr2, Samd4, Saraf, Scyl1, Sdhb, Selenow, Sem1, Septin4, Serf1, Sh3bgr, Sh3gl3, Shroom3, Slc25a20, Slc2a3, Slc6a4, Sltm, Smim20, Smim5, Smpx, Son,
Sorl1, Sox7, Sp4, Speg, Sphkap, Spink2, Sptbn1, Srfbp1, Srrm1, Stk3, Stmn2, Sucla2, Syncrip, Synpo2l, Tab2, Tbc1d1, Tbx5, Tcf7l1, Tenm3, Tex9, Tfrc, Thbd, Timm21, Timm9, Tjp2,
Tlk1, Tmed10, Tmem181b-ps, Tnni3, Tnnt2, Trappc1, Trdn, Trim54, Trim68, Trit1, Tspan4, Tstd2, Ttn, Ubxn4, Uqcrh, Usp2, Vamp2, Vcam1, Vdac2, Vegfb, Vnn1, Wls, Ypel2, Zc3h15, Zdhhc2,
Zfp617, Zranb1, Zscan25, Zwint

Down-regulated or lower (489):
4933416A02Rik, Zfp385b, Prl7a2, Cd200r1, Pank4, Tbc1d12, Cripto, AV332226, Spi15, Tmem106b, GM19818, Bcl10, Ankrd40, Sptlc3, Jchain, Cnot10, Rpp40, Tnfrsf10b, Pfkfb2, Cr1l, Haus8, Dact3, 5430440P10Rik, Kcmf1, Cacng4,
1700073E17Rik, Zmym3, Trim33, AU017263, Fkbp15, Ngdn, Clp1, Lime1, Orly, 4933403L11Rik, Dscaml1, Auh, Fam243, Ifi27l2a, Cdkn2aip, Ythdf3, 4933421D24Rik, BB667309, Aspdh, Npr3, Ada, Ttll11, Prcp, 4930405G09Rik, BB296343,
C79845, Limch1, Tbkbp1, Grid2ip, Syt1, Add1, Cd8a, BM935986, Slc46a2, BB157520, Fahd1, LOC665506, BB536651, Apcdd1, AI429326, Plxna3, Ppfibp1, BI440542, BM232503, Arhgef7, BB540608, Spdyaos, Rcc2, 2610316D01Rik, Ceacam1,
Jcad, Ttc4, BB019217, Fbxo10, Pja1, Lcor, AU040096, Plxnc1, Paqr5, 2810454H06Rik, Vmn2r10, Zfp148, Nup43, Col5a1, Spen, AI593401, Setd2, Ttyh3, Gm20621, 2210409O19Rik, Fgl1, Ppp2r2c, Fst, Sprr2a2, Sox14,
Nrip1, 6330562C20Rik, Dbndd2, 4933433M23Rik, Rnf215, Bace2, Rbm4, Gtpbp1, Hycc2, Prkar2a, Rgs16, Phf8, Smarca2, Serpina3i, Paip1, Gsc, Bicd2, 1447299_AT, Btbd7, Mkrn1, C85463, Wnt7a, Gm17014, BB131963, ADSS,
BB210656, Nsun7, Rnf115, Ighm, Lima1, 1458629_AT, Nup54, AW047271, Ulbp1, Srpx2, Ppp1r14b, 6720422M22Rik, Hspa4l, Dixdc1, Agfg1, Swap70, Etnk1, Ranbp17, 2810421E14RIK, Timm8a2, Rbfox1, GM19887, Arf6, Mapk11, Tmem86a,
Stmp1, 9430047G12Rik, Arhgef9, Wdfy4, Med29, Gna14, Pdgfra, BB236218, 4930565D16Rik, Exd2, 4931413K12Rik, Dync1li1, Gm17546, Iffo2, Gm11149, Hpdl, Cfap52, Aftph, Usp3, C230098O21Rik, Wwp2, AW548716, Pramel12, Anxa1, Phactr4,
AU023357, Sema4c, Lmo4, Ednrb, Fam184b, Kdm5d, Sec11c, Creb3l1, Sbspon, Pgf, Alg10, Dusp16, Gstt3, 5430410E06Rik, Vma21, Prss35, C2cd4b, Klf3, Cald1, Hmx1, Hapln1, Col4a3, Psme4, 4833420G17Rik, 4833428L15Rik,
Ackr3, Papss2, Farp1, 1110032F04Rik, Usp31, Cit, Twist1, Ttc9, Sap30bpos, Phactr1, Hecw1, Sf3b2, 5730455P16Rik, Rian, Usp26, Otp, Kitl, Trim16, BB549928, Kif18a, Htr5b, 5330426L24Rik, Pnma3, Lhx1, Slain1os,
Pappa, Rbm8a, BM934890, Acbd4, AW538733, BG069257, Lrrc23, Nav3, Socs4, Tspyl1, Ccdc117, Ighg, Plet1os, D030029J20Rik, Timm50, Parp14, Greb1l, Pla2g4a, AI848615, B3galnt2, BF467691, 4930455D15Rik, Bpifa1, Asic2, Maf,
Pstpip2, Nudt5, BB040139, Bmpr2, N4bp1, Csgalnact1, Cacnb1, Nsf, Prkra, AV230399, Sp5, Lpgat1, Col9a1, 4933434P08Rik, Lztfl1, Trim21, Chrna9, Enc1, Rbm38, AV327327, Acot11, Ggt1, Nfic, Sppl3, D10Ertd709e,
Apmap, AI594688, Eea1, Tcf12, BB168446, Ankrd10, Spop, Dusp9, Elfn1, Adamts5, Plscr1, BB294853, Lpcat3, Myo5a, Fam24b, Gpm6b, Zc3hav1, BB332744, Rel, 9530025L08Rik, Tcaf2, Gabrb3, Usp20, Dcaf10, Otub1,
Y17678, Scn8a, BE957247, Gm19521, BG069857, BE853428, Baiap2, Ankle2, Fabp6, Gripap1, Cotl1, AI642696, Tob2, BB748693, Dusp19, Zfp353-ps, Crtac1, Thsd7a, Hoxb8, 2310068J16Rik, Tek, Mt3, Arf2, Smkr1-ps, Far1,
A830021K08Rik, Fam91a1, Slc4a7, AU022166, Gnptab, Pcdhb7, Nol9, Setd7, Lin52, Cryaa, Trp63, Klk1b8, Cdon, Pi4kb, Utp14a, Ager, Ppm1a, Zfp608, Hnf1b, Fzd10os, Gapvd1, Kifc2, BG095152, Miox, Plekha4,
Thpo, 4933424H11Rik, Erbb3, Grik1, Scn2a, Tmbim7, Cd93, Gimap5, Ppp3cb, 1700026H06Rik, Svep1, AI627121, Grsf1, 4930444K16Rik, Efhb, Nkx1-2, 2600006K01Rik, Misfa, AW536580, Srd5a3, A930003A15Rik, Gabrg3, Mpzl2, Olah, AU015559,
Naa11, Sgip1, Fbln2, BB169534, Slc7a14, Cd55b, AV356573, C85328, Kcnip3, H1f2, Npvf, Cadm3, Mideas, Hdac2, Col3a1, Tmcc2, Scrn3, Pthlh, Krt86, Krt17, Gab3, Cep120, Redrum, BB699603, Plekhh2,
BB030901, Cast, Zfp689, Syt4, Adam1a, 9530059O14Rik, Rrm1, Mef2a, BG070866, Eme2, Wdr1, Actl7a, Garre1, D16Ertd6e, 4931407E12Rik, Stard4, Hscb, D9Ertd115e, Sptlc1, Rsf1, 3830422I06Rik, AA986860, Tagln2, Zfp708, Thbs1,
Nfya, Tnc, Hspa13, BB352603, Tmem72, Gm20319, Tmod4, Oprd1, Crem, Ndst1, Gpr146, Ncoa7, Septin6, Cd3e, Pdp2, GM3501, Slc25a35, Rbm10, A930030B08Rik, Alg3, Medag, Appbp2os, Igf1, Cdk5r2, Vamp1,
Tpgs1, Hes3, Arhgap12, Zfp292, Msx1, Ttpa, Trpm3, Mroh9, Mafk, C920006O11Rik, Slc5a12, BB807463, Dok7, Smndc1, Gtf2h3, Wac, 4930512M02Rik, Dvl2, Drd4, Mthfs, Aopep, Prx, C86544, Cenpa, Stim2,
Paqr8, Abcc12, Rab17, Neurl1a, Igsf3, Tnfaip8, Zfp747l1, Lrrc38, Mat1a, Usp45, Herpud2, Ahrr, BB713391, Klra18

Study: GDS3663
